Set: Tranilast_LS 180
Species: Homo sapiens
Database: Harmonizome dataset Tahoe Therapeutics Tahoe 100M Perturbation Atlas
Description: Tranilast perturbation in LS 180 cell line (Tahoe Therapeutics)
Set type: drug perturbation
Association: gene-drug perturbation associations by differential expression of gene following drug perturbation
Measurement: gene expression by RNA-seq

Increased expression (100):
- MUC6 (mucin 6, oligomeric mucus/gel-forming (gene/pseudogene))
- VCL (vinculin)
- FTH1 (ferritin heavy chain 1)
- GOLGB1 (golgin B1)
- MYO1E (myosin IE)
- RPL3 (ribosomal protein L3)
- PDLIM5 (PDZ and LIM domain 5)
- N4BP2L2 (NEDD4 binding protein 2 like 2)
- CATSPERB (catsper channel auxiliary subunit beta)
- LAMA4 (laminin subunit alpha 4)
- MUC5B (mucin 5B, oligomeric mucus/gel-forming)
- MUC13 (mucin 13, cell surface associated)
- SLCO1B3-SLCO1B7 (SLCO1B3-SLCO1B7 readthrough)
- PHLDA1 (pleckstrin homology like domain family A member 1)
- VEGFA (vascular endothelial growth factor A)
- APLP2 (amyloid beta precursor like protein 2)
- MARCHF3 (membrane associated ring-CH-type finger 3)
- NPM1 (nucleophosmin 1)
- INTS6 (integrator complex subunit 6)
- MCL1 (MCL1 apoptosis regulator, BCL2 family member)
- OGDH (oxoglutarate dehydrogenase)
- NABP1 (nucleic acid binding protein 1)
- MUC3B (mucin 3B, cell surface associated)
- EGR1 (early growth response 1)
- ARHGEF38 (Rho guanine nucleotide exchange factor 38)
- AREG (amphiregulin)
- LRATD1 (LRAT domain containing 1)
- EXT1 (exostosin glycosyltransferase 1)
- ZFP36L1 (ZFP36 like 1 zinc finger CCCH-type)
- C6orf62 (chromosome 6 open reading frame 62)
- SLC2A1 (solute carrier family 2 member 1)
- PFKL (phosphofructokinase, liver type)
- PALLD (palladin, cytoskeletal associated protein)
- POTEF (POTE ankyrin domain family member F)
- PRR5L (proline rich 5 like)
- PTPRB (protein tyrosine phosphatase receptor type B)
- PMAIP1 (phorbol-12-myristate-13-acetate-induced protein 1)
- CFAP44 (cilia and flagella associated protein 44)
- TMF1 (TATA element modulatory factor 1)
- PCNX4 (pecanex 4)
- EIF5 (eukaryotic translation initiation factor 5)
- HBEGF (heparin binding EGF like growth factor)
- B4GALNT3 (beta-1,4-N-acetyl-galactosaminyltransferase 3)
- NHERF1 (NHERF family PDZ scaffold protein 1)
- CD55 (CD55 molecule (Cromer blood group))
- ZFP36 (ZFP36 zinc finger CCCH-type)
- SETX (senataxin)
- ZSWIM6 (zinc finger SWIM-type containing 6)
- HSP90AA1 (heat shock protein 90 alpha family class A member 1)
- LYST (lysosomal trafficking regulator)
- WNT2B (Wnt family member 2B)
- FBXW10B (F-box and WD repeat domain containing 10B)
- CYP3A5 (cytochrome P450 family 3 subfamily A member 5)
- LURAP1L (leucine rich adaptor protein 1 like)
- DSTN (destrin, actin depolymerizing factor)
- RIGI (RNA sensor RIG-I)
- FOSB (FosB proto-oncogene, AP-1 transcription factor subunit)
- HIVEP1 (HIVEP zinc finger 1)
- ANXA3 (annexin A3)
- HDGF (heparin binding growth factor)
- EPC2 (enhancer of polycomb 2)
- DNAJC5 (DnaJ heat shock protein family (Hsp40) member C5)
- MYL6 (myosin light chain 6)
- IFI44 (interferon induced protein 44)
- ZNF75D (zinc finger protein 75D)
- SETD1B (SET domain containing 1B, histone lysine methyltransferase)
- RPL21 (ribosomal protein L21)
- STAU2 (staufen double-stranded RNA binding protein 2)
- ERN1 (endoplasmic reticulum to nucleus signaling 1)
- IFIT2 (interferon induced protein with tetratricopeptide repeats 2)
- BAG6 (BAG cochaperone 6)
- PCF11 (PCF11 cleavage and polyadenylation factor subunit)
- HNF4G (hepatocyte nuclear factor 4 gamma)
- SEC16A (SEC16 homolog A, endoplasmic reticulum export factor)
- MSN (moesin)
- UBAP2 (ubiquitin associated protein 2)
- BCL9L (BCL9 like)
- PPP3CA (protein phosphatase 3 catalytic subunit alpha)
- SNRNP70 (small nuclear ribonucleoprotein U1 subunit 70)
- PHC2 (polyhomeotic homolog 2)
- SRSF4 (serine and arginine rich splicing factor 4)
- MBD6 (methyl-CpG binding domain protein 6)
- BRD10 (bromodomain containing 10)
- CHMP4C (charged multivesicular body protein 4C)
- CDK2AP2 (cyclin dependent kinase 2 associated protein 2)
- CFAP161 (cilia and flagella associated protein 161)
- SNX3 (sorting nexin 3)
- GTPBP1 (GTP binding protein 1)
- BET1 (Bet1 golgi vesicular membrane trafficking protein)
- CYTH2 (cytohesin 2)
- RAB8A (RAB8A, member RAS oncogene family)
- BCL3 (BCL3 transcription coactivator)
- GLRX (glutaredoxin)
- SRSF11 (serine and arginine rich splicing factor 11)
- KMT2D (lysine methyltransferase 2D)
- TLNRD1 (talin rod domain containing 1)
- IFI27 (interferon alpha inducible protein 27)
- TOB1 (transducer of ERBB2, 1)
- ZNF432 (zinc finger protein 432)
- PPP1R13L (protein phosphatase 1 regulatory subunit 13 like)

Decreased expression (100):
HSPA5, GAPDH, TMSB10, TPT1, PTMA, PGK1, ANXA2, ATP1B1, ITGA6, ZFAND3, MED13L, KDM3A, MDM2, PPP2R2A, EREG, AHNAK, SLC12A2, TNFRSF10B, EZR, SLC7A11, YWHAZ, HSP90B1, RAB1A, RPS6, FNBP1L,
GPHN, RPLP1, FAM13A, HNRNPA2B1, RPL35A, LDHA, ZNF292, EPS8, KRT18, RPS24, RBM39, PPARG, SPTBN1, LOC112694756, FLNB, NDRG1, WAC, TBL1XR1, PUM1, ERO1A, SCD, MARCHF6, PIGR, LMO7, CEMIP,
NPSR1, FNDC3B, PARD3, CD2AP, CANX, RNF145, P4HA1, MED13, SERINC5, AGAP1, RBPJ, ANKRD11, GFPT1, HSPD1, KMT2E, FTL, OGA, HDLBP, HNRNPU, TFG, NF1, GNAQ, NALF1, RREB1, BIRC6,
USP3, CTNNB1, ACTG1, DYRK1A, GMDS, UBE2H, PUM2, ONECUT3, NCOR1, ACTN4, CNOT2, FHIP1A, PAN3, ESYT2, RPL34, JMJD1C, CCNY, GPRC5A, S100A6, TM9SF3, RLF, MBNL2, ALCAM, RPLP0, LPP
